BRD-K92158425_N-((5-chloro-1H-benzo[d]imidazol-2-yl)methyl)-2-morpholino-9-(thiophen-3-yl)-9H-purin-6-amine_HT29_6.0_h_10.0_um
Homo sapiens, Harmonizome dataset LINCS L1000 CMAP Signatures of Differentially Expressed Genes for Small Molecules

Set type: small molecule perturbation
Association: gene-small molecule associations by differential expression of gene following small molecule perturbation
Measurement: gene expression by L1000 assay

Increased expression (79):
- 1060P11.3
- ACKR3 (atypical chemokine receptor 3)
- ACTR2 (actin related protein 2)
- ADD3 (adducin 3)
- AIDA (axin interactor, dorsalization associated)
- ATF3 (activating transcription factor 3)
- ATP6V1D (ATPase H+ transporting V1 subunit D)
- BEX4 (brain expressed X-linked 4)
- BSG (basigin (Ok blood group))
- BTG2 (BTG anti-proliferation factor 2)
- CCN1 (cellular communication network factor 1)
- CD177 (CD177 molecule)
- CD24 (CD24 molecule)
- CLIC4 (CLIC family member 4)
- CLIC5 (CLIC family member 5)
- COL1A2 (collagen type I alpha 2 chain)
- COL3A1 (collagen type III alpha 1 chain)
- COMMD8 (COMM domain containing 8)
- CTSB (cathepsin B)
- DCN (decorin)
- DKK3 (dickkopf Wnt signaling pathway inhibitor 3)
- DNAJC10 (DnaJ heat shock protein family (Hsp40) member C10)
- DPYSL3 (dihydropyrimidinase like 3)
- EGR1 (early growth response 1)
- FKBP1A (FKBP prolyl isomerase 1A)
- FOS (Fos proto-oncogene, AP-1 transcription factor subunit)
- FOSB (FosB proto-oncogene, AP-1 transcription factor subunit)
- GADD45B (growth arrest and DNA damage inducible beta)
- GATD3 (glutamine amidotransferase class 1 domain containing 3)
- GULP1 (GULP PTB domain containing engulfment adaptor 1)
- H2AC6 (H2A clustered histone 6)
- H2BC5 (H2B clustered histone 5)
- HES1 (hes family bHLH transcription factor 1)
- ID1 (inhibitor of DNA binding 1)
- ID2 (inhibitor of DNA binding 2)
- IER3 (immediate early response 3)
- IFITM3 (interferon induced transmembrane protein 3)
- IGFBP5 (insulin like growth factor binding protein 5)
- IGFBP7 (insulin like growth factor binding protein 7)
- L1CAM (L1 cell adhesion molecule)
- LAPTM4B (lysosomal protein transmembrane 4 beta)
- LGALS3BP (galectin 3 binding protein)
- LTA4H (leukotriene A4 hydrolase)
- LUM (lumican)
- MFAP2 (microfibril associated protein 2)
- MME (membrane metalloendopeptidase)
- MMP9 (matrix metallopeptidase 9)
- NR4A1 (nuclear receptor subfamily 4 group A member 1)
- NREP (neuronal regeneration related protein)
- PCK1 (phosphoenolpyruvate carboxykinase 1)
- PDLIM1 (PDZ and LIM domain 1)
- PLA2G2A (phospholipase A2 group IIA)
- PLPBP (pyridoxal phosphate binding protein)
- PRKACB (protein kinase cAMP-activated catalytic subunit beta)
- PRKAR2B (protein kinase cAMP-dependent type II regulatory subunit beta)
- PSPH (phosphoserine phosphatase)
- RBP1 (retinol binding protein 1)
- RGS5 (regulator of G protein signaling 5)
- RPRD1A (regulation of nuclear pre-mRNA domain containing 1A)
- RPS4Y1 (ribosomal protein S4 Y-linked 1)
- RPS5 (ribosomal protein S5)
- SCARB2 (scavenger receptor class B member 2)
- SEPTIN2 (septin 2)
- SERPINE2 (serpin family E member 2)
- SKP1 (S-phase kinase associated protein 1)
- SLC26A2 (solute carrier family 26 member 2)
- SPARC (secreted protein acidic and cysteine rich)
- SRP9 (signal recognition particle 9)
- THBS1 (thrombospondin 1)
- THBS2 (thrombospondin 2)
- TMSB15A (thymosin beta 15A)
- TNNC1 (troponin C1, slow skeletal and cardiac type)
- TNNT1 (troponin T1, slow skeletal type)
- TUBA1A (tubulin alpha 1a)
- TUSC3 (tumor suppressor candidate 3)
- VIM (vimentin)
- VTCN1 (V-set domain containing T cell activation inhibitor 1)
- YWHAE (tyrosine 3-monooxygenase/tryptophan 5-monooxygenase activation protein epsilon)
- ZSCAN18 (zinc finger and SCAN domain containing 18)

Decreased expression (161):
ABCF3, ACBD3, ACTN1, ADGRG2, ADNP, ADO, AKR1C3, ALDH1A1, ARHGEF2, ATP1B1, AURKA, AXIN1, BAG3, BAG5, BLCAP, BMP4, CANT1, CAPN6, CCNA2, CCNB1, CCNF, CDC25A, CDC25B, CDC42EP4, CDC6,
CDK7, CEBPA, CEBPZ, CEMIP2, CENPA, CHERP, COIL, CRYBG1, CSNK1D, DBF4, DDX28, DDX39A, DDX3X, DNAJB1, DNTTIP2, DUSP14, EPS8, ETV5, F5, FGF13, FOSL1, FOXJ3, FRAT2, GABPB1, GABRP,
GDF15, GEMIN4, GNE, GOSR1, GRWD1, GSPT2, H2AX, HMOX1, HSPA14, HSPH1, IMP3, INPP1, ISG20L2, JADE2, JMJD6, KANK1, KCNN4, KEAP1, KIF20A, KLHL21, KPNA2, LYZ, MAP1S, MAPK6, MARCHF3,
METTL18, MLPH, MTF2, MYC, NDC80, NET1, NGDN, NOL11, NOP16, NOP56, NR2F6, NRIP1, NUFIP1, NUP62, NXT1, OBI1, PATZ1, PDS5B, PELO, PFKP, PIK3R1, PLK1, PPARG, PPFIBP2, PROM1,
RAE1, RBM15, RGS2, RIOX1, RNF139, RNF4, RNMT, RPP38, RREB1, RRS1, RYBP, S100P, SACS, SASH1, SCAF8, SLC20A1, SLC38A2, SLC61A1, SLC6A14, SLC7A1, SOX9, SPRY2, SRGN, SUV39H1, TACC2,
TAF1D, TAF9, TASOR2, TBP, TBPL1, TCERG1, TCN1, TENT5A, TEX10, TFAP2C, TFF1, TIMM9, TIPARP, TLE1, TM4SF4, TMEM11, TNPO1, TOMM70, TSC22D2, TSKU, TXLNA, UBAP2L, UBE2S, UMPS, USP22,
UTP3, VPS37B, WAPL, WEE1, WIPF2, XBP1, YTHDF1, ZBTB18, ZCCHC2, ZNF574, ZYX
